Set: ifenprodil-5044
Species: Homo sapiens
Database: Harmonizome dataset CMAP Signatures of Differentially Expressed Genes for Small Molecules
Set type: small molecule perturbation
Association: gene-small molecule associations by differential expression of gene following small molecule perturbation
Measurement: gene expression by microarray

Increased expression (98):
- NOD2 (nucleotide binding oligomerization domain containing 2)
- APOB (apolipoprotein B)
- NMUR1 (neuromedin U receptor 1)
- TRPC4 (transient receptor potential cation channel subfamily C member 4)
- OAZ3 (ornithine decarboxylase antizyme 3)
- RAB11B (RAB11B, member RAS oncogene family)
- CA9 (carbonic anhydrase 9)
- PCBP3 (poly(rC) binding protein 3)
- COX6A2 (cytochrome c oxidase subunit 6A2)
- PMEL (premelanosome protein)
- BGN (biglycan)
- FUT7 (fucosyltransferase 7)
- CD79A (CD79a molecule)
- VAV3 (vav guanine nucleotide exchange factor 3)
- MAN2A2 (mannosidase alpha class 2A member 2)
- TAS2R1 (taste 2 receptor member 1)
- LENEP (lens epithelial protein)
- PRDM12 (PR/SET domain 12)
- RS1 (retinoschisin 1)
- PAX2 (paired box 2)
- CD40LG (CD40 ligand)
- HRG (histidine rich glycoprotein)
- AGXT (alanine--glyoxylate aminotransferase)
- NPR1 (natriuretic peptide receptor 1)
- NRP2 (neuropilin 2)
- CNGB3 (cyclic nucleotide gated channel subunit beta 3)
- KALRN (kalirin RhoGEF kinase)
- GNG4 (G protein subunit gamma 4)
- C11orf16 (chromosome 11 open reading frame 16)
- CEACAM4 (CEA cell adhesion molecule 4)
- KCTD14 (potassium channel tetramerization domain containing 14)
- JUND (JunD proto-oncogene, AP-1 transcription factor subunit)
- ADCY2 (adenylate cyclase 2)
- CARD10 (caspase recruitment domain family member 10)
- PCDHB17P (protocadherin beta 17 pseudogene)
- VN1R1 (vomeronasal 1 receptor 1)
- GREM2 (gremlin 2, DAN family BMP antagonist)
- CSHL1 (chorionic somatomammotropin hormone like 1)
- SLA (Src like adaptor)
- KYNU (kynureninase)
- PHF2 (PHD finger protein 2)
- RGS6 (regulator of G protein signaling 6)
- BHMT2 (betaine--homocysteine S-methyltransferase 2)
- SIGLEC8 (sialic acid binding Ig like lectin 8)
- IGLL3P (immunoglobulin lambda like polypeptide 3, pseudogene)
- CASS4 (Cas scaffold protein family member 4)
- KRT12 (keratin 12)
- MST1 (macrophage stimulating 1)
- TTLL3 (tubulin tyrosine ligase like 3)
- HOXB6 (homeobox B6)
- EPX (eosinophil peroxidase)
- ASPHD1 (aspartate beta-hydroxylase domain containing 1)
- MUC3A (mucin 3A, cell surface associated)
- TUBB1 (tubulin beta 1 class VI)
- DDR1-DT (DDR1 divergent transcript)
- SMAD9 (SMAD family member 9)
- CTAG2 (cancer/testis antigen 2)
- TNFRSF4 (TNF receptor superfamily member 4)
- IGF2BP3 (insulin like growth factor 2 mRNA binding protein 3)
- CACNG1 (calcium voltage-gated channel auxiliary subunit gamma 1)
- HS3ST2 (heparan sulfate-glucosamine 3-sulfotransferase 2)
- APBB2 (amyloid beta precursor protein binding family B member 2)
- FOLH1 (folate hydrolase 1)
- WNT11 (Wnt family member 11)
- GAS1 (growth arrest specific 1)
- CRLF1 (cytokine receptor like factor 1)
- CASP5 (caspase 5)
- CEBPD (CCAAT enhancer binding protein delta)
- MMP11 (matrix metallopeptidase 11)
- ARPIN (actin related protein 2/3 complex inhibitor)
- VAX2 (ventral anterior homeobox 2)
- SLC16A5 (solute carrier family 16 member 5)
- TFDP3 (transcription factor Dp family member 3)
- OR2H2 (olfactory receptor family 2 subfamily H member 2)
- CWH43 (cell wall biogenesis 43 C-terminal homolog)
- NPPB (natriuretic peptide B)
- CDH8 (cadherin 8)
- HTR4 (5-hydroxytryptamine receptor 4)
- FBXW10B (F-box and WD repeat domain containing 10B)
- DHRS12 (dehydrogenase/reductase 12)
- RGS16 (regulator of G protein signaling 16)
- TBX1 (T-box transcription factor 1)
- CTSS (cathepsin S)
- THNSL2 (threonine synthase like 2)
- SLC26A4 (solute carrier family 26 member 4)
- SLC25A37 (solute carrier family 25 member 37)
- MAN1A2 (mannosidase alpha class 1A member 2)
- ZMIZ2 (zinc finger MIZ-type containing 2)
- CCL23 (C-C motif chemokine ligand 23)
- STAT2 (signal transducer and activator of transcription 2)
- PARP6 (poly(ADP-ribose) polymerase family member 6)
- PDE11A (phosphodiesterase 11A)
- PLAC4 (placenta associated 4)
- RHO (rhodopsin)
- LAIR2 (leukocyte associated immunoglobulin like receptor 2)
- TRPM1 (transient receptor potential cation channel subfamily M member 1)
- SCAND2P (SCAN domain containing 2 pseudogene)
- ACAN (aggrecan)

Decreased expression (99):
ABCA3, ADPRM, ARRB2, ATAD5, BAK1, C10orf88, C9orf40, CATSPERZ, CCDC88C, CCT6B, CEP131, CHMP1A, DAZAP1, DDX56, DNAJC28, DNAJC3, DPY19L4, ECE1, EFNA3, EPHX2, EPPK1, FBXL6, FBXL7, FCGRT, FER,
GALT, GAR1, GAREM1, GDAP1, GNL2, GPATCH2L, H3C1, H3C3, HLA-J, HYI, IFNAR1, IPPK, KCNS3, KIAA0753, KMT5A, KYAT1, LMCD1, LOC730101, LRRC61, LTBP2, MAP3K2, MAP9, MAST3, MCM3AP-AS1, MTERF4,
MTNAP1, MTRF1, NDC1, NDP, NFKBIL1, NMB, NME5, ODR4, P3H4, PACSIN3, PCYT2, PIM2, PLA2G4A, PLCD1, PLEKHO1, POLR3F, PTK7, PTPN13, RBM42, RIN1, RPGR, SALL2, SAMD9, SCN8A, SEC61A2,
SGMS1, SLITRK5, SOD3, SP1, SPSB1, SPTBN2, SRGAP2, SYNC, TBL1XR1, TMEM254, TOR3A, TRMU, UGT8, ZC3H7A, ZCCHC10, ZNF286A, ZNF350, ZNF37BP, ZNF711, ZNF816, ZNF83, ZNHIT2, ZSCAN9, ZW10
